Organism: Homo sapiens
Source: Harmonizome dataset Tahoe Therapeutics Tahoe 100M Perturbation Atlas
Set type: drug perturbation
Association: gene-drug perturbation associations by differential expression of gene following drug perturbation
Measurement: gene expression by RNA-seq

Increased expression (100):
- TRIO (trio Rho guanine nucleotide exchange factor)
- KCNMA1 (potassium calcium-activated channel subfamily M alpha 1)
- ABCA1 (ATP binding cassette subfamily A member 1)
- DCBLD2 (discoidin, CUB and LCCL domain containing 2)
- FLNB (filamin B)
- PODXL (podocalyxin like)
- NAV2 (neuron navigator 2)
- DLG1 (discs large MAGUK scaffold protein 1)
- FNDC3B (fibronectin type III domain containing 3B)
- GBE1 (1,4-alpha-glucan branching enzyme 1)
- ERRFI1 (ERBB receptor feedback inhibitor 1)
- ELL2 (elongation factor for RNA polymerase II 2)
- RUNX1 (RUNX family transcription factor 1)
- PRELID2 (PRELI domain containing 2)
- SLC22A23 (solute carrier family 22 member 23)
- MYOF (myoferlin)
- PLAT (plasminogen activator, tissue type)
- MYH9 (myosin heavy chain 9)
- NDRG1 (N-myc downstream regulated 1)
- IGFN1 (immunoglobulin like and fibronectin type III domain containing 1)
- NAV1 (neuron navigator 1)
- HIVEP2 (HIVEP zinc finger 2)
- KLF7 (KLF transcription factor 7)
- OGA (O-GlcNAcase)
- ZNF292 (zinc finger protein 292)
- AGPAT5 (1-acylglycerol-3-phosphate O-acyltransferase 5)
- BNIP3L (BCL2 interacting protein 3 like)
- ATP13A3 (ATPase 13A3)
- BACE2 (beta-secretase 2)
- SEPTIN9 (septin 9)
- BHLHE40 (basic helix-loop-helix family member e40)
- CACNA2D3 (calcium voltage-gated channel auxiliary subunit alpha2delta 3)
- SBF2 (SET binding factor 2)
- AKT3 (AKT serine/threonine kinase 3)
- TRAM2 (translocation associated membrane protein 2)
- HIVEP3 (HIVEP zinc finger 3)
- MT2A (metallothionein 2A)
- PLOD2 (procollagen-lysine,2-oxoglutarate 5-dioxygenase 2)
- GPC6 (glypican 6)
- NHS (NHS actin remodeling regulator)
- YEATS2 (YEATS domain containing 2)
- SIPA1L3 (signal induced proliferation associated 1 like 3)
- TEAD1 (TEA domain transcription factor 1)
- DENND1A (DENN domain containing 1A)
- AUTS2 (activator of transcription and developmental regulator AUTS2)
- APP (amyloid beta precursor protein)
- MED15 (mediator complex subunit 15)
- SDK1 (sidekick cell adhesion molecule 1)
- ANKRD11 (ankyrin repeat domain 11)
- NBAS (NBAS subunit of NRZ tethering complex)
- SSBP2 (single stranded DNA binding protein 2)
- MB21D2 (Mab-21 domain containing 2)
- ARHGEF10 (Rho guanine nucleotide exchange factor 10)
- AGAP1 (ArfGAP with GTPase domain, ankyrin repeat and PH domain 1)
- PICALM (phosphatidylinositol binding clathrin assembly protein)
- RASA3 (RAS p21 protein activator 3)
- ABTB3 (ankyrin repeat and BTB domain containing 3)
- DTNA (dystrobrevin alpha)
- YWHAQ (tyrosine 3-monooxygenase/tryptophan 5-monooxygenase activation protein theta)
- HUWE1 (HECT, UBA and WWE domain containing E3 ubiquitin protein ligase 1)
- LENG8 (leukocyte receptor cluster member 8)
- DCAF6 (DDB1 and CUL4 associated factor 6)
- PDK3 (pyruvate dehydrogenase kinase 3)
- P4HA1 (prolyl 4-hydroxylase subunit alpha 1)
- SETD5 (SET domain containing 5)
- MLLT10 (MLLT10 histone lysine methyltransferase DOT1L cofactor)
- LUC7L3 (LUC7 like 3 pre-mRNA splicing factor)
- SP3 (Sp3 transcription factor)
- SMYD3 (SET and MYND domain containing 3)
- SHB (SH2 domain containing adaptor protein B)
- STK10 (serine/threonine kinase 10)
- VEGFA (vascular endothelial growth factor A)
- AFF3 (ALF transcription elongation factor 3)
- UBA6 (ubiquitin like modifier activating enzyme 6)
- PSD3 (pleckstrin and Sec7 domain containing 3)
- ANKRD10 (ankyrin repeat domain 10)
- PPP1CB (protein phosphatase 1 catalytic subunit beta)
- RICTOR (RPTOR independent companion of MTOR complex 2)
- CD109 (CD109 molecule)
- CDK19 (cyclin dependent kinase 19)
- AMPD3 (adenosine monophosphate deaminase 3)
- GLS2 (glutaminase 2)
- RHOBTB3 (Rho related BTB domain containing 3)
- CAMK1D (calcium/calmodulin dependent protein kinase ID)
- MAP3K2 (mitogen-activated protein kinase kinase kinase 2)
- ZMIZ1 (zinc finger MIZ-type containing 1)
- ARFGEF3 (ARFGEF family member 3)
- PRKD3 (protein kinase D3)
- DCUN1D4 (defective in cullin neddylation 1 domain containing 4)
- WSB1 (WD repeat and SOCS box containing 1)
- LOXL2 (lysyl oxidase like 2)
- INSIG2 (insulin induced gene 2)
- ANO6 (anoctamin 6)
- LPP (LIM domain containing preferred translocation partner in lipoma)
- MEF2A (myocyte enhancer factor 2A)
- LAMC1 (laminin subunit gamma 1)
- CTTN (cortactin)
- FAM107B (family with sequence similarity 107 member B)
- SLC25A37 (solute carrier family 25 member 37)
- KDM3A (lysine demethylase 3A)

Decreased expression (100):
- VIM (vimentin)
- IGFBP3 (insulin like growth factor binding protein 3)
- SPARC (secreted protein acidic and cysteine rich)
- FTH1 (ferritin heavy chain 1)
- MAP1B (microtubule associated protein 1B)
- LOX (lysyl oxidase)
- TMSB10 (thymosin beta 10)
- AKAP12 (A-kinase anchoring protein 12)
- HSPA5 (heat shock protein family A (Hsp70) member 5)
- COL1A2 (collagen type I alpha 2 chain)
- AHNAK (AHNAK nucleoprotein)
- CSTB (cystatin B)
- S100A6 (S100 calcium binding protein A6)
- HLA-C (major histocompatibility complex, class I, C)
- GAPDH (glyceraldehyde-3-phosphate dehydrogenase)
- SOD2 (superoxide dismutase 2)
- ZC3HAV1 (zinc finger CCCH-type containing, antiviral 1)
- IFIT2 (interferon induced protein with tetratricopeptide repeats 2)
- HSP90AB1 (heat shock protein 90 alpha family class B member 1)
- IFIT3 (interferon induced protein with tetratricopeptide repeats 3)
- CALR (calreticulin)
- ADAMTS6 (ADAM metallopeptidase with thrombospondin type 1 motif 6)
- HSP90B1 (heat shock protein 90 beta family member 1)
- HLA-A (major histocompatibility complex, class I, A)
- TPM4 (tropomyosin 4)
- RSAD2 (radical S-adenosyl methionine domain containing 2)
- MYADM (myeloid associated differentiation marker)
- HLA-E (major histocompatibility complex, class I, E)
- ABL2 (ABL proto-oncogene 2, non-receptor tyrosine kinase)
- CANX (calnexin)
- ZBTB20 (zinc finger and BTB domain containing 20)
- IFITM3 (interferon induced transmembrane protein 3)
- COL3A1 (collagen type III alpha 1 chain)
- FN1 (fibronectin 1)
- COL8A1 (collagen type VIII alpha 1 chain)
- SERPINE1 (serpin family E member 1)
- DIRAS3 (DIRAS family GTPase 3)
- SLC38A1 (solute carrier family 38 member 1)
- MEIS2 (Meis homeobox 2)
- SAMD9 (sterile alpha motif domain containing 9)
- MARCKS (myristoylated alanine rich protein kinase C substrate)
- FTL (ferritin light chain)
- IFITM1 (interferon induced transmembrane protein 1)
- PTMA (prothymosin alpha)
- DKK1 (dickkopf Wnt signaling pathway inhibitor 1)
- HLA-B (major histocompatibility complex, class I, B)
- LOC112694756 (uncharaterized LOC112694756)
- RRBP1 (ribosome binding protein 1)
- ABI3BP (ABI family member 3 binding protein)
- MX2 (MX dynamin like GTPase 2)
- BSG (basigin (Ok blood group))
- SEMA5A (semaphorin 5A)
- SCD (stearoyl-CoA desaturase)
- CD99 (CD99 molecule (Xg blood group))
- CCND1 (cyclin D1)
- COL6A1 (collagen type VI alpha 1 chain)
- TAX1BP1 (Tax1 binding protein 1)
- RABGEF1 (RAB guanine nucleotide exchange factor 1)
- COL5A2 (collagen type V alpha 2 chain)
- RIGI (RNA sensor RIG-I)
- SUCNR1 (succinate receptor 1)
- SP100 (SP100 nuclear body protein)
- ZFP36L1 (ZFP36 like 1 zinc finger CCCH-type)
- HDLBP (high density lipoprotein binding protein)
- IFI16 (interferon gamma inducible protein 16)
- ALCAM (activated leukocyte cell adhesion molecule)
- WARS1 (tryptophanyl-tRNA synthetase 1)
- GARS1 (glycyl-tRNA synthetase 1)
- PDIA3 (protein disulfide isomerase family A member 3)
- IL7R (interleukin 7 receptor)
- P4HB (prolyl 4-hydroxylase subunit beta)
- SH3KBP1 (SH3 domain containing kinase binding protein 1)
- L1CAM (L1 cell adhesion molecule)
- HSPB1 (heat shock protein family B (small) member 1)
- ATP1B1 (ATPase Na+/K+ transporting subunit beta 1)
- ACBD3 (acyl-CoA binding domain containing 3)
- TAGLN2 (transgelin 2)
- PDIA4 (protein disulfide isomerase family A member 4)
- PARP14 (poly(ADP-ribose) polymerase family member 14)
- SORBS2 (sorbin and SH3 domain containing 2)
- S100A11 (S100 calcium binding protein A11)
- SERPINE2 (serpin family E member 2)
- GOLGB1 (golgin B1)
- RPS6KC1 (ribosomal protein S6 kinase C1)
- TUBB4B (tubulin beta 4B class IVb)
- ISG15 (ISG15 ubiquitin like modifier)
- LMNA (lamin A/C)
- OASL (2'-5'-oligoadenylate synthetase like)
- MMP14 (matrix metallopeptidase 14)
- SPTBN1 (spectrin beta, non-erythrocytic 1)
- EEF2 (eukaryotic translation elongation factor 2)
- RPS6 (ribosomal protein S6)
- IGFBP6 (insulin like growth factor binding protein 6)
- RASAL2 (RAS protein activator like 2)
- CALM1 (calmodulin 1)
- POTEF (POTE ankyrin domain family member F)
- FNDC3A (fibronectin type III domain containing 3A)
- GNAS (GNAS complex locus)
- ATRX (ATRX chromatin remodeler)
- PFN1 (profilin 1)

Gene list: Ornidazole_A-172
Ornidazole perturbation in A-172 cell line (Tahoe Therapeutics)
